Set: LITAF
Species: Homo sapiens
Database: Harmonizome dataset LINCS L1000 CMAP CRISPR Knockout Consensus Signatures
Description: lipopolysaccharide-induced TNF factor. Lipopolysaccharide is a potent stimulator of monocytes and macrophages, causing secretion of tumor necrosis factor-alpha (TNF-alpha) and other inflammatory mediators. This gene encodes lipopolysaccharide-induced TNF-alpha factor, which is a DNA-binding protein and can mediate the TNF-alpha expression by direct binding to the promoter region of the TNF-alpha gene. The transcription of this gene is induced by tumor suppressor p53 and has been implicated in the p53-induced apoptotic pathway. Mutations in this gene cause Charcot-Marie-Tooth disease type 1C (CMT1C) and may be involved in the carcinogenesis of extramammary Paget's disease (EMPD). Multiple alternatively spliced transcript variants have been found for this gene. [provided by RefSeq, Dec 2014] (NCBI Entrez Gene Database, 9516)
Link: https://ncbi.nlm.nih.gov/gene/9516
Set type: gene perturbation
Association: gene-gene associations by differential expression of gene A following perturbation of gene B
Measurement: gene expression by L1000 assay

Increased expression (249):
FGFR3, GNAS, CCL19, DEGS1, FASN, MMP9, GNA11, PDGFC, KANK2, SLC37A4, TPSAB1, RAPSN, METRN, RACGAP1, OLFM4, LYZ, IGFBP5, PIK3R1, CYP1B1, NUSAP1, NFATC3, PRRC2A, TBL1X, CHKB, FAM3C,
PCP4, LMNB2, CST3, SELENOP, DNMT1, HMGB2, NEK2, KIF18B, EML3, SMARCA4, IGFBP2, GATA2, SYNGR3, SEC23A, PDPK1, TOP2A, CXCL9, INSIG1, TACC3, SLIT2, KCND3, TMT1A, ANP32E, CCNF, MYBL1,
AGR2, CROCCP2, TXLNA, FUCA1, THAP12, MAZ, FOXM1, LOXL1, NUCKS1, TSPAN4, EFHD2, LBR, TNFSF13B, CCL21, RAD23B, TBCD, MYH11, EIF3B, EMILIN1, PLCB3, MAOA, PLA2G7, PPP3CA, RPA1, GPSM2,
RBL2, FUS, LRBA, MXRA7, GALNT11, INTS1, DEK, NAA15, ELK3, LSS, GZMK, CENPF, PNKP, PRKAR1A, ZCCHC14, KIF15, SRRM2, SNRNP200, MCM2, ZBTB18, PTCH1, TGFB1, ANPEP, COL6A2, SLC25A1,
TYMS, TM9SF3, SMARCC2, TBC1D9, SUV39H1, GTSE1, FEN1, TGFB1I1, ZMIZ1, CBX6, PAXIP1, CCND2, CCDC47, TIMELESS, PRKDC, DGS2, SKIC2, SQLE, SIDT2, CRLF1, DGKZ, RXRA, TRIM28, KIF20A, EFNB2,
CBX5, ABCC5, AKT1, APMAP, IPO9, CD320, PHACTR2, PHTF2, IGFBP1, DMBT1, RERE, HOXC6, TIMP1, SH3BGRL, INPP5A, SMC1A, SFTPB, APLP2, ABHD2, STK26, SSX2IP, EIF2AK2, IARS2, TMEM106B, TSC2,
NPM3, CD209, ARID1A, USP1, FADS1, FAM53B, TIMP3, PLXNA1, NSMF, VOPP1, CIT, DBF4, CDC7, NPTN, SMTN, PIKFYVE, PRC1, ELN, CCDC92, FGFR1, VARS1, HMGB1, ELOVL6, SMAD7, ANXA6,
PDE10A, MAN1A2, MAGED1, SLC3A1, NDC80, BGN, REG3A, CNNM3, NUDT1, KIF11, NETO2, MAGEF1, DPM3, KRAS, TAF15, SLC24A3, ENO2, ESPL1, MDC1, CERK, CLEC10A, HS2ST1, SMC4, HNRNPR, CIC,
TSPAN5, SLC19A1, ABCB6, TMEM106C, TMX4, CD40, PRDX2, LEF1, ATP6V0E2, SREBF2, MELK, TXNIP, ZBTB38, ESR1, SLBP, ENC1, MPHOSPH9, PLD3, EHMT2, NIPSNAP2, ELAC2, UFL1, SLC6A8, WDR7, RNF43,
G6PD, ANGEL2, LDOC1, P4HB, AKAP7, SLC29A1, RAMP1, NRGN, MIOS, CENPU, NELFB, NSD2, SYNE2, YKT6, ZNF768, NBPF10, HIRA, PRUNE1, DLGAP5, ICMT, ARL6IP1, PRKCZ, TOP1, ISYNA1

Decreased expression (250):
CHAC1, CXCL8, ATF3, IFI27, ASS1, CRYAB, H2AC6, SLPI, ABLIM1, ISG20, SERPINB2, PI3, IFIT1, S100A9, KLK10, ANXA1, MAL, MYBPC1, HSPA1A, CDKN1A, H2BC5, IFIT3, CLIC5, PLP1, F2RL1,
TNFSF10, RGCC, IFI44L, PMAIP1, ALOX5AP, MAFF, KLK6, GPM6B, CA2, HSPA2, FABP5, PSAT1, GPRC5A, ISG15, POLDIP2, KRT23, BBOX1, LY96, PPP1R15A, PTHLH, MX1, TNNC1, TRIM22, DOK5, CX3CR1,
SLC4A4, CLEC2B, CCL20, IFI44, DEFB1, MYO1C, LCN2, UCHL1, ERAP2, MVP, SCEL, KLF4, PELI1, SCGB2A1, HSPA6, OPTN, DDIT3, S100A7, SRPX2, KLF6, SPINK1, PUF60, ATF4, EVI2A, FXYD3,
EGR1, UPP1, RND3, HSPD1, SLC2A5, SH3BGR, KLK8, CALB1, SERPINB1, RIPK2, SLN, IL15, DNMT3A, TSPAN8, MAP1LC3B, MALL, POPDC3, GJA1, RALB, SERPINB8, ANXA3, LGALS3BP, RSL1D1, NEBL, SPRR3,
OXTR, CD55, DHRS9, IER5, MME, RGS10, S100P, PRSS23, IFI6, ZMAT3, PITX3, SLC7A11, AKAP12, S100A12, YIPF5, GPC4, CAPN3, IRF7, VNN1, RBM34, RELB, CXCL5, MT1E, TYRP1, HAL,
TPBG, NSG1, NRIP3, KLK7, MMP10, SCGB1D2, OAS2, BCAT1, EIF5, TTN, FHL2, ASPA, TM4SF1, TFRC, TARBP1, SAT1, PADI2, OAS1, DDX21, ADM, LMCD1, CREM, CLCA4, ZDHHC6, DNAJB1,
BEX4, IL32, FABP7, ACTA1, CEACAM1, ZNF706, FGF1, CTSS, SNHG32, CEMIP, LY6D, APOBEC3A, RCAN1, INHBE, LXN, TREM1, CRK, CFB, DKK1, AKR1B10, CTTN, PMP2, BIN1, MT1X, MT1F,
IL1R2, DNAJB9, DUSP1, SAMD9, PLAAT3, FAR2, MCL1, ANK2, DDX11, ANXA2P2, CXADR, ABCA8, RSAD2, MRPL18, EGR2, TNFAIP3, LRRN3, PSMB8, KLK11, STON1, MT1HL1, CEBPG, HSPB8, TIPARP, ATP1A2,
TP53I3, MED6, TDRD7, CAST, TMEM140, IL1B, AK4, ADAM10, PTP4A1, ME2, SSPN, OXA1L, SPRR2B, TAGLN2, CXCL14, PFKFB3, HBEGF, NRCAM, PPA1, CRABP1, RAB11FIP1, ADAMTS5, RHOF, ZIC1, BHLHE41,
THBS2, HSPE1, RTN2, PLIN3, CRCT1, SSBP2, SP100, RIGI, EDN1, BIK, SOX10, MYOF, MRPS16, AP1S2, KYNU, HACD3, AOC1, SST, STEAP1, EGR3, REEP5, TANK, UBE2L6, MT2A, MYL1
